# CRCGN008_HEPG2_24H:H04

Organism: Homo sapiens
Source: Harmonizome dataset Carcinogenome Chemical Perturbation Carcinogenicity Signatures
Set type: small molecule perturbation
Association: gene-small molecule perturbation associations by differential expression of gene following small molecule perturbation
Measurement: gene expression by L1000 assay

p-rosaniline.hcl 5.0 um perturbation at 24 h in HEPG2 (Carcinogenome)

Increased expression (446):
CDPF1 INPP1 TRIB3 CNPY3 LRP10 MTHFD2 TXNRD1 TIMP2 DDIT4 ZFP36 POLD4 CYCS EIF4EBP1 ATP11B CCDC92 PDGFA IER3 SQSTM1 DNAJB2 VAT1 MYC E2F2 FOSL1 IL4R ADO
NPDC1 PPP2R5E MBNL2 P4HTM EGR1 ARHGEF2 BPHL ACOT9 LCN2 ABCC5 BACE2 NOTCH1 DSG2 SNAP25 MFNG STX1A PRR15L RALB AARS1 GFPT1 CAB39 CHMP6 DYNLT3 PCK2 CASC3
GLRX SLC35F2 FOS TRIB1 MVP MAST2 YARS1 HKDC1 SQOR PTPN12 ANO1 GPER1 DUSP6 GTPBP2 ATF6 SNX6 AKTIP ARID4B RNPEPL1 NARS1 RAB33A SLC35F6 SLC35F5 MYCT1 MACF1
RSPH10B2 FRY SCRN1 GARS1 PLSCR1 SERPINE1 SMG5 RELB CLPX TICAM1 TIMM9 FOXO4 PRKCD NEUROG1 RFNG ADGRG1 NANOS3 PHGDH CAVIN2 RB1CC1 CRX ABCC10 CLIP4 SLC25A16 KDM6B
CD40 ART4 PHKA1 SARS1 LRRC32 GATA3 SYNGR3 TWF2 PMM2 HERPUD1 CLTB SEMA3B IARS1 CAMTA2 ATF4 ROCK1 IGF2R CD55 ATP1B3 SPTAN1 RGL2 MICALL1 PMAIP1 FAM124B GDI1
BEST1 TIE1 TES MMRN1 CYP2A13 VSIG2 GRB10 TIPARP PER1 ITPRID2 KIAA0408 NEUROD1 LSR ANXA11 ZNF589 UGGT2 SLC12A6 CSNK2B CORO7-PAM16 PPARD MMRN2 NUP133 KAT6A EVL THSD7A
F2RL1 TM4SF20 PPARG IGF2BP2 TERF2IP MNT MYH9 IGFBP3 GIPC1 CDK17 CDC42BPB GFOD1 ACVRL1 DOCK6 TP53BP2 TAC4 PLK3 SMAD3 KPNA4 AFDN CTAGE8 ICAM1 BNC1 SRC BLVRA
MLH3 SCN1B TM4SF1 SLC35D2 TMBIM1 SPSB1 GOLT1A LOC128125814 EIF6 PRKCQ NPC1 FRMD4B TAX1BP1 CNTNAP3B ATOSB NECTIN2 KCNB2 FEZF2 AGTPBP1 PLOD3 PRRG1 HSPA13 DCHS1 STRN4 MKNK2
ESM1 PDGFB N4BP3 C2CD2L TCF15 PPP2R5A ASNS AICDA NT5M KLF7 PPP2R3C BMP10 TNS2 SORBS3 LPAR4 MON1B PRELID3A STEEP1 YIPF4 ZMIZ1 ERBB3 DRAP1 HABP4 PXDC1 SLC19A3
RRP12 CSRNP3 PDE6H INHBE GNA13 PSPC1 MOCS1 OXCT2 MYO1D HSPG2 SBSPON MEF2B APOLD1 ANGPT2 EPRS1 IL4 DLGAP4 TIGD6 TBPL1 MAP3K11 LIG4 ANKRD12 ICAM2 CSNK1E CNPPD1
MAFF HEATR1 SH3TC1 GALR1 DENND4A GPR39 IL1RAPL1 ELOA2 NAT9 YJU2B WDR1 MGLL EFS NHLRC1 MTHFD2L WIPI1 SCARF1 VWF HDAC7 ZNF780A HPSE SUPT6H UBR4 LGALS14 PELI2
BECN1 ITPR3 SLC7A1 KIF13B PTPRN PHOSPHO2-KLHL23 TM4SF5 ERN1 AADAC LOC127933115 TM6SF1 DUOX2 ITGB3 ZBTB7B ITCH S100G FAM50A CFAP73 CPLANE1 ITGA9 STEAP1B TRMT11 ZNF682 TMEM212 KLHL21
TSC22D3 LIMD2 PYGO1 ITPKC EPS8 IL37 ROBO4 ST8SIA2 DOHH ALX3 STAP2 GABRA3 ZFP69B MEF2D LHCGR UNC93A RTN4 CCR9 CLDN5 TMEM184B PF4V1 CRYBA1 VAMP5 ASL FNDC3A
NCK1 HSPBAP1 MAP7D1 ZMYM2 DBN1 JCAD PPARGC1B ARHGAP28 CDC42BPA YY1AP1 NPPA LGSN AOC1 PFDN2 SPTBN5 HEBP2 ANPEP PCGF3 NSMF ZNF141 PRKN FAM120A CEACAM1 MMD GABRG2
RAB11FIP2 NHLH2 CDK7 FNTA ST8SIA3 TAS2R10 PRDM8 LOC102724560 TGFBR2 PRPF3 PTP4A3 GNG5 NUP58 TRPC1 ANKRA2 TRPC4AP ST18 CLIP1 ZZZ3 BRS3 ACTL6B SMIM44 SPX KISS1 ANKRD10
CD2AP APBB2 APOB HMGA1 SERINC3 BCL10 TMC7 H1-1 ITGB5 NIPSNAP2 TAS2R9 STC2 CLCN4 FPGT-TNNI3K DNAJC28 RBCK1 EMCN GAL3ST4 ABLIM3 PDE6C TMEM242 WDR7 NID1 VAC14 ASCC3
HSD17B14 RBPMS PCDH1 HIF1A CDK5R1 CACNA1C MUC13 MNAT1 PELI1 SVEP1 VNN1 KDM5A HOXB1 EOGT SLC38A1 GJA4 PLA2G4C HOMER2 ZNF254 SNAPC2 AGBL3 MAG IKZF4 SLC52A1 FBXO7
NAXD NPTX2 TRIM13 ARHGAP24 SEZ6L LRRFIP1 RNF44 PRSS58 BCAM KIF24 ZNF442 OSBPL3 ASMT ROBO3 FURIN LAMTOR5 DAGLA IL36R AIPL1 MAPK8IP3 PIGT

Decreased expression (324):
CCNB2, CDC20, MELK, MYBL2, B4GAT1, PGM1, ZW10, COG7, TCTN1, AURKB, POLE2, ISOC1, RFC2, PSRC1, ICAM3, ALDOC, TMEM109, HMGCR, CCNB1, C2CD5, PLK1, TARBP1, HMGCS1, ZDHHC6, HSPA1A,
DCK, CCNA2, CDK1, CDC25B, SUV39H1, HSD17B11, NUP85, DNMT1, BUB1B, PGAM4, PLEKHJ1, MYCBP, THAP11, FDFT1, DDX3Y, FGFR4, STMN1, MRPS2, BIRC5, HAT1, TOP2A, NT5DC2, HADH, OIP5, TK1,
TLCD3A, GINS2, CHEK2, VRK1, FEN1, TBC1D10C, SLC25A1, DDB2, POLR1A, ASF1B, CD58, TMEM97, PCNA, SDF2L1, ITGB3BP, LRIG1, DERA, TRIP13, MCM10, POLD1, MAD2L1, HSPB1, ITGAE, GMNN, TEDC2,
CENPM, NCAPG2, CENPS-CORT, MLEC, CASP7, NUDT1, SNRNP25, FANCI, AKR7A2, UNG, KIF11, ACAA1, NUCB2, TIPIN, ABL1, MB, PAGR1, PTTG1, DUT, PSME2, FANCG, DLGAP5, UBAC1, MSH6, CRELD2,
ADI1, HIRIP3, NLRP2B, FN3KRP, BCL7C, NCAPH, ECH1, ERCC6L, DBF4, BNIP3, ZNF274, DSCC1, TARBP2, TRMT2B, WRAP53, ALDH9A1, RACGAP1, ELAC2, GINS1, TRAP1, VAV3, NASP, PAFAH1B3, PGRMC1, ORC6,
RAD51AP1, PTGES3, LSM3, CDCA8, CHAF1A, GLOD4, ALG6, ABCB6, FIRRM, ERBB2, RPA3, PCBD1, YKT6, SPDEF, MIS18A, DHFR, IDI1, TCERG1, CDC45, PARN, ZWINT, SOAT2, NUP37, P4HA2, SLCO1B3,
PSMG1, BMP4, CDC6, SIRAL2, UROS, CD320, KIF4A, RBM15B, ERI2, SH3D19, IDH1, UXT, TFDP1, POLA2, RFC5, ELP5, NUP62, ERI3, RFWD3, SRD5A1, MSH2, MRPL12, ANKMY2, SPDL1, CKS1B,
PIMREG, TTK, CDC7, AUNIP, CENPX, TSEN34, REEP5, SRBD1, BTN3A2, OAZ2, MCM4, MCM7, ST6GALNAC2, DGCR6L, GLT8D1, PWP1, MPHOSPH6, SLC61A1, MNS1, POP5, S100A4, MSMO1, SHCBP1, TSLIG3A, PDZD2,
RFC4, CHIC2, CENPU, PIERCE1, TERT, HACD3, SPAG5, SMCO4, TDP1, LMNB1, FASTKD5, HMOX1, HSPA8, PYCARD, PRPF31, VPS45, PRUNE1, SESN1, GEMIN4, COMMD4, CCDC15, FOXM1, PRR7, SLC35B1, DSN1,
POP7, NFKBIA, MCM5, PARP1, PPIH, RRM2, IGFLR1, SERPINF1, DNMT3B, PDIA4, MCMBP, PPP4C, POLR2I, TMEM160, DCP2, KIF22, HDAC3, THOP1, RMI1, KIF15, TMCO1, ZWILCH, CSRP2, KBTBD4, NUP62CL,
SORD, PDGFRL, CARHSP1, PYCR3, DTL, PALB2, COMMD9, MRPL16, CDCA4, HSPA14, NELFB, SAC3D1, MPDU1, HIRA, TENT5C, ECHS1, HMGN2, PLCB3, CDT1, SMIM29, TSEN2, KDELR2, PRC1, HEBP1, GTF2A2,
TTC12, PRR5L, P2RY14, FZD7, YARS2, ARHGAP19, CBR4, RPUSD2, UBE2C, BANF1, PEG10, PCLAF, MXRA7, ATAD5, KDELR1, BLM, CKAP2, SYNM, COPS7A, JARID2, CEMIP2, RAD51, TRIM16, ABCF3, ENTR1,
SERPINE2, S100A8, PDXDC1, PSMC3, LIN7B, THADA, SF3A3, GPS2, TMPO, VCAM1, TIMELESS, FHL2, KIF18A, GDPD5, NTAN1, CLN3, COX16, TAF5, BUB3, NCAPD2, CDCA3, NLRP4, POLR2G, TXNDC9
